Perturbed factor: ABT1 (DataSet_04_052)
Species: Homo sapiens
Database: KnockTF
Method: differential expression after knockdown or knockout of a transcription factor or cofactor; direction is not given

Most changed genes, in the source's order (500):
ANGPT2, DUOXA2, DUOX2, MUC12, SLC26A9, FSTL5, MUC5B, SCGB2A2, TNFRSF13C, CNGA1, PRSS30P, CCNB3, BMP2, TFF1, ANGPTL1, ATP1A2, RASGRP3, CPM, LOC100133920, FGFR2, EML5, NCAM1, CLEC10A, TMEM132B, LOC613038,
LBP, BCL11A, ABCC12, EYS, ADRA1D, AQP3, WNT11, KIRREL2, SHD, WNT6, SIRPB1, BATF3, CSMD1, FAM13C, SLC6A19, HTR3B, KCNH3, BMPER, WDR86, PRDM6, PAEP, CAMK2B, FXYD1, IL2RG, FHOD3,
LAMB3, CYP3A43, ODAM, ADAMTS14, LRTM2, LEFTY1, ACTL8, ARHGAP28, PLPP2, GRAMD1B, HMGCS2, FAM81A, MYBPH, SAA4, SLC12A3, ELOVL4, FOS, IL17B, GADL1, GARIN5B, BTK, NFAM1, SSPN, CAPS2, SSPOP,
NR1H4, FPR3, RUNDC3A, PCDH1, MAP2, DNAH6, SAMD14, NRSN1, TFF2, STC1, HSD17B2, TEX14, PDZK1IP1, ATP6V0A4, GRIN3B, GIPC3, HOXD1, CMKLR1, MCHR1, SYN1, LAMB4, DNAH7, WIPF3, SLFN13, LIMS3,
FOXD4L1, CTSE, SLCO1B3, NRXN3, SEPTIN3, CCDC70, PZP, LOXL1, GABRA2, RAB3C, TDRD6, ARSJ, CCBE1, IFI27, KIF20A, CENPF, AURKC, CPA5, IGFBP5, CIMIP5, RNASE13, DUSP5, CACNA1F, ADAMTS9, MFSD2A,
OLFML2A, PNMA2, CACNA1D, ANKRD33, REN, PPP1R3B, SLC45A4, SASH3, FAM194C, HYDIN, ADAM11, LOC200772, COLEC12, ZG16B, RAB25, PPFIA2, ZNF462, NTNG1, PHOSPHO1, DSG4, GRIN1, GREM2, ZNF785, UGT2B11, SLC16A2,
CREB3L1, SIRPA, GPR179, ATP2A3, FOSB, CDYL2, BIRC5, SYT11, IL40, MLPH, MGAM, CLIP4, SLCO2A1, RAB3IL1, ZNF320, RASD1, FGF12, ZMAT1, NHLH1, CD163, PPP1R1B, EGR3, CPLX2, CPLX1, CDC20,
HRCT1, NAV1, CCDC74A, FAM78B, XKR9, NRN1, IPCEF1, NRXN2, MCTP1, SLC26A8, ITGA3, CCNB2, ANOS1, TNFSF13B, RYR1, FAM53A, PRF1, NUF2, TNS4, MEP1A, GOLGA6B, PLK1, CDCA8, CSF1, DUOXA1,
SLIT1, CD5, SLC16A12, SNED1, ZNF467, MPPED1, LCN8, CCL5, PIF1, LCE1E, OBP2A, NEK2, IL11, PGM5P2, CENPE, IL1RN, BATF, C11orf96, LEFTY2, CENPA, HMMR, KIF14, TMEM88, CCR7, PMEPA1,
CPNE5, PNLDC1, GRM1, CSRNP3, EDARADD, SLC1A7, CRIP3, ARG1, RUMY2, TRIM54, AURKB, RASSF2, EGLN3, TOP2A, SCARNA16, RAPGEF3, VGLL3, TROAP, MND1, H2AX, DGCR5, LCN15, CHD5, PDCD1, TTK,
CDC25C, SCIN, GJA3, ASPHD2, RFTN1, HLX, DDX60, THSD4, MAFB, DIO2, GOLM1, EMP3, BEAN1, BSPRY, KIF2C, CCNA2, H19, MMP2, KIF17, CPA4, ANGPTL4, STAG3, MYO18B, SLC43A3, EMX1,
C14orf39, NSUN7, MSMP, MKI67, LAIR2, SLC13A3, BIRC7, RTN1, HAVCR2, H3C3, SCN7A, DEPDC1, SLC22A7, CCNB1, UNC5A, N4BP3, SLC22A15, AGBL4, RMST, SLC6A14, ASPM, CD300A, CCN3, RNF183, TUSC3,
KEL, OVOL2, LOC100288570, LRRC70, SACK1D, LHFPL5, FKBP6, SELPLG, KLRK1, LHB, TMEM63C, RUMY4, SLC6A2, ARHGAP11A, LIN28A, NUSAP1, PHYHIP, CRIPTO, SLC35E4, HLA-DOA, PTTG1, AURKA, E2F2, AMZ1, FLJ16779,
SYPL2, PDGFB, DLGAP5, KANK4, VGF, RTBDN, CATSPERG, ANKRD44, SYS1-DBNDD2, CDCA5, NSD1, IFITM1, CLDN9, ADCY4, ASB2, TRPM2, RAD54L, PBK, SIPA1L2, MFSD2B, HOXB7, MEIS3, ZNF695, PCDHGC4, PCP4L1,
PPARGC1A, CRABP2, TRIM15, DPF3, KRT37, VLDLR, PRC1, ANLN, TCP10L2, GPSM3, ITGA2, MYB, COL10A1, GDPD2, ALOX5AP, RNASEL, ARHGEF4, WDR93, ANKRD53, SLC26A7, PKD1L1, COL6A3, MYH6, KIF15, KIF4A,
TAS2R10, GTSE1, DLK1, TUBB2A, TREH, ANKRD34A, KIF11, UGT2B4, TRIM31, AEBP1, AFM, GEM, FOXM1, C4orf46, CDC45, IL15RA, BUB1, TUB, CIITA, DLL4, P2RY4, UST, SLC10A4, DPEP2, MCM5,
LINC03040, APOBEC3B, CYP19A1, NAV3, RASGRF1, IGFBP1, CDK1, NCAPG, INSIG1, POLQ, UBE2C, PRDM8, DKK4, PLK4, CDCA3, MYBL2, MCM4, NCAPH, IQGAP3, OTC, PTK6, ADAM8, KATNAL2, CHST11, PPIL6,
FAM95B1, TWIST2, PNLIPRP2, CDC42EP2, RHOH, TMCC1, ACHE, ADAT3, KIF18A, VNN3P, ITGA7, CDT1, CHRNB2, SPINK1, RASL11A, CTRB2, VNN2, AKAP12, DMC1, MYLK2, FGL2, GRIP2, DCDC1, FOXD1, CIT,
KIFC1, CYP3A5, UGT2B15, SKA3, KIF18B, SPAG5, TACC3, FSIP1, TAS2R13, OIP5, BUB1B, PRKAG2, FOXH1, NDC80, PTMA, SSTR1, UGT1A6, RAB3B, XRCC2, CRIP1, DISP2, CPNE9, PLP1, NR1I3, GPAM,
TMC8, FBXO43, CHAF1A, ST3GAL1, DLX3, ANTXR2, TH, ARHGAP11B, DCK, CDKN2B, KIF22, CDH10, SEMA3C, AKAP3, CDH6, OTOF, SLC25A2, EREG, CD93, FLNC, FIBCD1, FHDC1, HTR2C, ZNF618, ZFYVE28
